Organism: Homo sapiens
Source: Enrichr library LINCS L1000 Chem Pert
Set type: genes differentially expressed after treatment with a drug or compound
Resource: https://clue.io/

Up-regulated or higher (56):
ABI2, ADH5, AGK, AMDHD2, AP3S2, APOE, ARHGAP28, ARHGAP35, ARID1A, ARID5B, ASPHD1, ATP11B, ATP2C1, BCAT2, CA12, CALM1, CAPRIN1, CASP1, CCDC144A, CCR1, CDK16, CLEC16A, COX7A2, COX7B, DAP,
DCHS2, DDIT4, DNAH3, DNAJC4, ERBB3, EZH1, EZR, FAM149B1, FOXC2, FRZB, GAR1, GJB3, GPR161, GSTZ1, HEXA, ITPR1, KLHL26, NPAS2, NUDT21, OGFOD2, PAK6, PCGF2, PLS1, PRB1, PRKCI,
RETREG2, S100A13, SORBS3, TLR5, TRAPPC6A, ZNF586

Down-regulated or lower (57):
- ADM (adrenomedullin)
- AKR1C1 (aldo-keto reductase family 1 member C1)
- AKT1 (AKT serine/threonine kinase 1)
- ANGEL2 (angel homolog 2)
- ANK2 (ankyrin 2)
- APBB2 (amyloid beta precursor protein binding family B member 2)
- ATXN10 (ataxin 10)
- AURKA (aurora kinase A)
- B4GALT7 (beta-1,4-galactosyltransferase 7)
- BAZ2A (bromodomain adjacent to zinc finger domain 2A)
- BEX4 (brain expressed X-linked 4)
- CAPN2 (calpain 2)
- CD164 (CD164 molecule)
- CDKN2D (cyclin dependent kinase inhibitor 2D)
- CHKB (choline kinase beta)
- CHMP6 (charged multivesicular body protein 6)
- CLCA1 (chloride channel accessory 1)
- CTDP1 (CTD phosphatase 1)
- CTDSP1 (CTD small phosphatase 1)
- DPP6 (dipeptidyl peptidase like 6)
- EID1 (EP300 interacting inhibitor of differentiation 1)
- EIF3G (eukaryotic translation initiation factor 3 subunit G)
- ENTPD4 (ectonucleoside triphosphate diphosphohydrolase 4)
- EXTL3 (exostosin like glycosyltransferase 3)
- FKBP1A (FKBP prolyl isomerase 1A)
- FKBP4 (FKBP prolyl isomerase 4)
- FN1 (fibronectin 1)
- GABRE (gamma-aminobutyric acid type A receptor subunit epsilon)
- GFPT1 (glutamine--fructose-6-phosphate transaminase 1)
- GYG2 (glycogenin 2)
- HGF (hepatocyte growth factor)
- HLA-DRA (major histocompatibility complex, class II, DR alpha)
- HSPA1A (heat shock protein family A (Hsp70) member 1A)
- ICAM3 (intercellular adhesion molecule 3)
- IFRD1 (interferon related developmental regulator 1)
- ITCH (itchy E3 ubiquitin protein ligase)
- KANSL1L (KAT8 regulatory NSL complex subunit 1 like)
- LEPR (leptin receptor)
- LHX1 (LIM homeobox 1)
- LPGAT1 (lysophosphatidylglycerol acyltransferase 1)
- NPHS2 (NPHS2 stomatin family member, podocin)
- NPR2 (natriuretic peptide receptor 2)
- PHC1 (polyhomeotic homolog 1)
- PLEKHH3 (pleckstrin homology, MyTH4 and FERM domain containing H3)
- RBM6 (RNA binding motif protein 6)
- SHB (SH2 domain containing adaptor protein B)
- SKIC2 (SKI2 subunit of superkiller complex)
- SPAG7 (sperm associated antigen 7)
- SPTAN1 (spectrin alpha, non-erythrocytic 1)
- SYNGR3 (synaptogyrin 3)
- TAF6 (TATA-box binding protein associated factor 6)
- TCEA2 (transcription elongation factor A2)
- TCTN3 (tectonic family member 3)
- TSLIG2 (tRNA splicing ligase complex subunit 2)
- UBE3C (ubiquitin protein ligase E3C)
- VIPAS39 (VPS33B interacting protein, apical-basolateral polarity regulator, spe-39 homolog)
- ZNF148 (zinc finger protein 148)

Gene list: CPC004 VCAP 6H-estradiol-10.0
